CPC004 PC3 6H-trichostatin a-10.0
Homo sapiens, Enrichr library LINCS L1000 Chem Pert

Set type: genes differentially expressed after treatment with a drug or compound
Resource: https://clue.io/

Up-regulated or higher (179):
APOE, HDAC6, TMEM97, CEACAM1, CCND2, AKAP17A, CCDC59, CLEC4A, CTNNA1, DHRS12, AMDHD2, DMTN, MELK, MTERF3, ARPP19, ADH5, DICER1, MPIG6B, LOC220594, REX1BD, NR0B1, BBIP1, PTK2B, CCDC144A, ATXN2L,
HES1, COPS8, C6orf120, CORO1A, UBE2C, ARID1A, GULP1, ARHGAP28, PPIG, CCND1, TGM2, CA4, DRD1, OGFRL1, IFI44L, CACNA1D, KIF18B, C1QB, AHCYL2, RASA1, C1QA, CCNA1, PSIP1, H2AX, TAF9B,
FUT1, DST, TEDC2, ADD3, ADCK2, EMG1, DAG1, NOTCH1, HLA-C, PROS1, ARHGEF18, HIC2, CD33, GBE1, ZNF586, PLPBP, CD8B, PTPRF, GNAQ, CALD1, NUDCD3, PPP2R5D, ALAS1, CCKBR, ARL4C,
ANGEL2, AKAP9, COPS7B, GOLGA1, CDKN2A, HSP90AA1, APMAP, BRIP1, DPT, ATP5F1D, RAB2A, ACKR4, CLCN7, C11orf71, BMP15, CPNE6, MACROH2A1, APBB2, DSG2, EDA, CRLF3, COL18A1, VCAM1, ASIP, AKR1C2,
FBXO24, CYP2E1, IGHM, GTF2E2, MXI1, PLS1, COL1A1, MVP, DCHS2, CAPN9, EDNRA, DDX52, GHR, PRCP, ALDH7A1, AURKB, NCR3, NBR1, CRISP1, PTPRO, CA12, CAPRIN1, ZNF451, THAP12, CDK13,
NEUROG3, BHMT2, GNAI3, DNMT3L, CACNA1F, MAP3K4, ACOX1, CRH, NRXN3, RETREG2, GRK6, AGRN, AKAP8L, EPOR, NUDT21, FSHB, CHRNA2, DTX2, EPS8L1, CHRDL1, EDEM3, MEIS3P1, NAXD, AKR1C3, BCL6,
CD4, DNASE1L3, LAMA3, CIB2, ELK1, PGM1, CREG1, BIN3, CA5BP1, AP3B1, CMPK1, HSPH1, VWA7, PAGR1, DR1, TAF7L, LHFPL6, IFNW1, ACADL, GADD45A, CALCRL, DNAH3, DOCK2, NPY, ZNF91,
FOXC2, LEPR, C10orf95, ACLY

Down-regulated or lower (136):
AASDHPPT ABHD17A ACTR2 ACTR5 ACVR1 ADAMTS9 ADCY1 ADCY9 ADSL AGER AHSP ALMS1 ALX3 AMACR AP1M2 ARHGAP25 ARHGAP32 ARHGEF40 ARID4B ARIH2 ARL3 ASGR1 ASMT ATP2A3 ATP6V0C
ATRX AURKA B3GALT1 BBIP1 BHLHE40 BMP6 BPHL C2CD2 CADM4 CALML3 CAMK2B CASP3 CBS CCNB2 CD84 CDK5RAP3 CDKN1C CEP76 CGGBP1 CMKLR1 COL4A6 COL6A1 CROCC CSPG5 CYP2A7P1
DAXX DDX3X DEGS1 DKK3 DMAC2L DNAJC4 DNAJC6 EED EHBP1 EIF4A1 EIF4G1 ELAVL1 ELF5 EPHA3 EPO ERAP1 ERLIN1 ESR2 EXOSC4 FAM13A FAM149B1 FBXL5 FOXG1 FTSJ1 GABRP
GABRR2 GAPDH GAS2 GLDC GNPDA1 GORASP2 GPHN GPR137 GRAMD1B GRIN1 GTPBP4 H2AC8 H3C8 HFE HILPDA HLA-DMA HROB HS3ST3A1 IFNA2 IL1A ILK JMJD6 KNG1 KRT4 LINC01565
LYRM1 MAPKAPK2 METRN MOG MPP3 MYO1F NIPSNAP1 NRAS NTRK2 NUDT21 NUP133 NUSAP1 OARD1 OXCT1 P2RY13 P3H2 PCLAF PCM1 PRR15L PTPRK RFX5 RPN1 RUVBL1 S100A13 SH3BP5
SMIM2 STAT5B TANK TIMP3 TMCO1 TOX4 TRIB1 TSPAN3 TSPAN4 TUBB6 ZC2HC1C
